Organism: Homo sapiens
Source: Enrichr library LINCS L1000 Chem Pert Consensus Sigs
Set type: genes differentially expressed after treatment with a drug or compound
Resource: https://maayanlab.cloud/sigcom-lincs/#/Download

Up-regulated or higher (247):
TMPO, STAP2, FBXO28, CELSR1, SEC24B, RUFY3, ARNT2, CXCL14, NCK1, CASD1, TMSB15A, PDGFC, ST3GAL5, NSDHL, TMPRSS3, RUNX3, CWH43, GDF15, CXADR, CXCL10, SLCO4A1, LRIG1, NPY1R, CX3CR1, CGA,
DNA2, AZGP1, HOXC10, SHTN1, CST4, SLC20A1, NLGN4X, ACLY, TRIM14, DDX3X, CLEC7A, EPB41L3, CD163, HSPB8, SEMA3C, PAFAH1B1, CSK, PLA2G12A, OSBPL10, TFF3, SPARCL1, LPAR6, PCDH17, PXDN, SCO2,
NNMT, UCP2, NPTX2, FCER1A, TRAPPC13, MICU2, SYBU, PLAAT4, CNIH4, UTP3, NVL, IGF2BP3, FAP, DCK, GJA1, CAPZA2, TCTA, MSMB, ARG2, MEST, PSMA2, ITPRID2, TNFSF10, LCP1, PTS,
C1QA, SCGB1D2, CD36, DLD, KLK3, DCLK1, MAF, KRT18, HSPA8, APOC1, SIRT3, TMEM100, MYLK, TRIM2, ALOX15B, LUM, RTN2, GRSF1, SOX11, MAP7, PLK2, COL10A1, HOMER2, TAGLN, ELOVL5,
SLC35F2, GREM1, HOXB2, SPEN, KPNA3, PON2, DTL, SPP1, CST1, CERS4, STK10, MRPS14, NFE2L3, PIEZO2, FKBP4, E2F2, APOE, CHN1, COL3A1, PIK3C2B, NEFH, FASN, HOXC6, CP, PCNA,
DNAJA3, TCF4, ECT2, CXCL13, ACAD8, PDCD10, CTSW, IDH3A, DNMT3B, TBK1, MET, ABCC4, STAP1, HOXD1, RARRES2, PIP, SERPINB9, MAFB, SCGB1A1, ANOS1, SPON2, DLAT, COL6A2, POLE2, TARDBP,
G3BP2, REEP1, PTGDS, PGAM1, CALD1, CITED1, TYMS, TFAP2C, CYTL1, PTPN13, KRT17, FGF13, MPPED2, TPD52, PLCXD1, TBL1XR1, AR, DEGS1, NAT1, TMX1, HACD2, PLXNC1, NOTCH2NLA, ERBB3, RTN1,
COMP, TGFBI, PCLAF, JADE3, WASL, KLK2, GPR37, STK17A, HELLS, MAP4K5, TENT4A, TFPI2, TM9SF3, SLC39A6, PDGFD, FUT1, LAP3, APOD, C1QB, LEPROTL1, ADGRG2, CALML5, PSMC2, NOTCH2, CSRP1,
ABHD3, NUP210, SELENOP, FOXJ3, PNN, ITGAM, PRKAR2B, SCGB2A2, NOX4, PLPP2, NCAPD3, FAM13A, HOXB6, CCN2, ZMPSTE24, GNAI1, SLC12A2, NCOA2, LPAR2, NXN, IKZF1, MRPS2, KIF20A, TNC, FIS1,
PLAAT3, TMED7, JCHAIN, KCTD3, ADGRF5, FOXA1, SV2C, HMG20B, RAP2B, TXNDC9, LGR4, CCN1, CCDC86, UGT8, MARCKSL1, FBXW12, SGK1, CCL8, PGRMC2, SLC1A1, PCMTD2, SLC30A1

Down-regulated or lower (248):
GOLT1B, MSRB2, CD200, WSB2, RHOB, DEFB1, ENC1, CHST2, AHSG, DEFA4, PLPP3, PDZK1IP1, MT1E, VRK3, SUPT3H, TYRP1, BTG2, GSTZ1, S100P, TUFT1, CHEK2, PIP5K1B, TRIP10, FOSL2, COX6B1,
LZTS3, HLX, IL1RN, FAR2, SEL1L3, FGFR3, NDRG1, TRH, SLC39A4, CES2, TP53I3, TBC1D1, PLCB1, LTBP1, GSTM3, FEZ1, LGALS1, ZNF423, ADAMTS1, PPARG, AOC1, ELANE, PSIP1, AOX1, RRAGD,
MAL, GSDME, PTX3, FABP1, MT1G, P4HA2, TP53, CCNB2, WBP2, DPEP1, CHGB, FHL1, ABLIM1, GATA2, OLFM4, SPRY2, DDIT4, TACSTD2, PKM, HDAC9, RBP1, BST1, CXCL5, ALDOB, HSPB7,
TMOD1, ACAT2, NPDC1, KLF9, ID1, SVIL, SMAGP, FERMT1, SV2A, CTSG, NRCAM, EMX2, CRABP1, JAM2, CEACAM8, PI3, HPCAL1, IL2RG, LCN2, CLDN10, IFI35, SERPINA3, AHCYL1, JUNB, CD9,
AGT, PFKL, LGALS3, SPINT2, PAH, TRIOBP, SERPINB2, APBB2, POLR2I, ACP1, FAM131A, PCOLCE2, BEX1, TNFAIP3, LAMB3, TNIP1, TSPAN8, CIRBP, RNF167, PACSIN3, CYCS, ATP5PD, ANXA6, CD74, KRT19,
SATB2, CLU, FAM107A, NT5E, SH3YL1, PLGRKT, PEG3, SLC47A1, CEBPB, IRF1, SNAP25, PDP1, DNMT3A, SAT1, RRP8, MGAM, GYS1, TARBP1, ATP1A1, HACD1, PRR7, HSPB1, LAMP3, CAMK2N1, ASRGL1,
HERPUD1, COQ8A, NCAM1, MGLL, NEBL, CTSS, ICAM2, BPI, ALDH3B1, IDH2, CST3, PROM1, S100A9, DLK1, YPEL5, PHYH, CSTA, PCSK1N, PPP1R3C, MT1H, PRKCQ, SRC, TBCB, PDE4DIP, MMP8,
MT1HL1, SERPINB1, TMEM147, ID4, LTF, MT1F, OPTN, G0S2, FABP5, PEBP1, FGFBP1, NGRN, FST, HLA-DRB1, CRYL1, S100A12, PFN2, CAPN1, CAPNS1, QPRT, ATF3, AK4, CEBPG, SDC4, TGFA,
RAB25, TCL1A, ALCAM, KLF2, CCNF, GPX7, TBXA2R, PITPNC1, ASCL1, VAT1, KYAT3, LCK, CAPG, LTA4H, SRPX, MMP12, BMP4, GNG4, PLBD1, SLC4A1, BMP2, MICALL1, PRSS3, MYB, MAFF,
PHLDA1, PLAC8, ID3, HMGCS2, HTRA1, SSBP2, ALAS2, EFNB2, CYBA, CDKN1A, GRN, AZU1, LMO4, HIVEP2, BCL2A1, KCNJ16, IL1A, PRUNE2, CRIP1, SLN, ZBED2, JAG1, ICA1

Gene list: Ursodiol
